# CPC005 HA1E 24H-lasalocid sodium-10.0

Organism: Homo sapiens
Source: Enrichr library LINCS L1000 Chem Pert
Set type: genes differentially expressed after treatment with a drug or compound
Resource: https://clue.io/

Up-regulated or higher (88):
ABCA4, ABHD4, ACVR1B, ADARB2, ADH5, AKR1C2, APEH, ARHGAP33, ASMT, ASRGL1, ATG5, ATXN10, ATXN7L1, BTF3P11, BUB1, CALM1, CAV2, CBLL1, CCDC144A, CCL25, CCP110, CEP76, CFAP298, CFP, CHRDL1,
CIZ1, CLTA, COLEC10, COLGALT2, CPD, DCUN1D4, DLD, DNMT3L, DSP, ELK4, EPN2, EPS15, ESR2, FAM234B, FNDC3B, FSCN1, GADD45B, GATD3, GCFC2, GDI2, GHR, GINS1, GRM4, GUF1, HDGFL3,
HK1, HTR1D, IFNA2, IFT122, IGHM, IL22RA1, ITFG2, KLHL26, NKAPD1, NOTCH1, OTOF, PAX4, PKP3, PLCE1, PLS1, PNLIPRP2, PRKAG2, PRKD3, PRPH, RADX, RALBP1, RPS6, SDHAF3, SPACA9, STAT1,
TANK, TEFM, THAP11, TIGAR, TKFC, TRMO, VAV3, VCL, WASHC3, ZBED8, ZWILCH, ZWINT, ZXDB

Down-regulated or lower (92):
ADAM17, ADAMTS2, ADCK2, AHSA1, AKAP10, AKT1, ANXA11, AP1M2, APPBP2, ARID3B, ARID5B, ASB1, ATF4, ATP2B2, ATP2C1, BABAM2, BAP1, BIN3-IT1, C11orf71, CALM1, CCL18, CCL5, CCNF, CD36, CD59,
CD63, CD8B, CDKN2D, CHD7, CIB2, CIZ1, COL11A2, COPS8, COPZ2, DDO, DENR, DEPDC5, DHRS2, DHRS9, DLGAP4, DNAJB4, DPY19L2P2, DPYD, DRAM1, DRD3, EGFR, EHMT1, EML3, ESRRA, FGF18,
FLAD1, FMO2, FN1, FSHB, FTSJ1, GART, GP9, GTSE1, HCN2, ITIH4, KIFBP, KIT, KRT19P2, LHCGR, LYRM1, MAPKAPK2, NALF2, NUS1P3, OR7A5, PGGT1B, POP4, PPID, PRCP, PSMC6, PTK2B,
PVRIG, PXN, RAI14, RBM6, RECK, RPL39L, SKIC2, SLC5A6, TLE1, TMEM109, TMEM97, TP53BP1, TSKU, VAT1, ZPBP, ZRSR2, ZSCAN12
